Organism: Homo sapiens
Source: Harmonizome dataset LINCS L1000 CMAP Chemical Perturbation Consensus Signatures
Set type: small molecule perturbation
Association: gene-small molecule associations by differential expression of gene following small molecule perturbation
Measurement: gene expression by L1000 assay

Increased expression (216):
SRPX2, SIX1, DPM2, INO80B, BABAM2, P3H4, ODAM, DPP4, NT5M, NHP2, IFI35, ERAP1, GIP, EYA4, PTGES, PLEKHF1, MPIG6B, HSD3B1, MAPK4, C22orf31, GCFC2, YAP1, CDKN2A, SULT1E1, HCFC1R1,
TCHH, RFXANK, BCL2L1, SYDE1, THOC6, EPHA7, IL13, VSX1, CD3G, ALPI, SPPL2B, PNPO, HTR1B, IL3, HOXD12, CAVIN3, ADGRE5, KRT4, SLC14A2, IL5, TSKU, SORBS3, ABO, MRPL24, LCN1,
CDX4, SIX3, ONECUT2, GNGT1, WDR43, FSTL1, NEUROG1, MARCHF6, SMAD3, HTRA2, GNAT1, IRX5, GTF2IRD1, ZBTB32, LMX1B, DKK1, TAPBPL, IL4, OTUD7B, EPHX3, CPLANE1, PARVB, AGMAT, IL5RA, ANO2,
OXT, TBC1D22A, HAVCR1, GPX1, TRIM8, DUX4L8, SHARPIN, SGCA, NCOA2, SSTR5, PEX5, DKK4, FKBP10, BPY2, ZNF711, CARS2, IL27RA, AGBL5, GNRH2, GRIN2D, ANGPTL7, STK16, ACBD4, URM1, BCAS3,
GABRG3, PGLS, MELTF, P3H3, REXO4, NPPC, AP2B1, CD1D, ANKRD28, PFAS, UROS, ARHGEF10, GPR39, HEXB, PDGFA, NMUR1, PRMT7, EFEMP1, TTC27, SIX2, HOXB8, RHOBTB1, SPON2, NECTIN1, CYP7B1,
TULP1, PCDHGA3, ANO10, KCNK15, AP4M1, LBX1, AIMP2, HOXC13, DRAM1, ABCB11, PSORS1C1, KAZALD1, C2CD2, NXN, NUP155, VWF, PRR4, PCBP4, CSTPP1, CUTA, CCDC40, PRR7, LAMB2, MRPL28, AKR1C2,
MLST8, ZNHIT2, BCL7B, RSAD1, CUEDC2, BFSP1, ABHD8, RRP7A, HYI, SLC39A1, LFNG, ZNF79, CD151, ACADL, ANXA2P2, POU3F3, CGA, PFKM, SLC6A14, RPL36AL, JTB, ALG8, DECR2, SMYD5, NAA80,
KHNYN, MAST4, PHB2, ZNF428, INPP4B, B3GAT3, MATN4, MYO3A, POU6F2, MAP3K19, ADGB, TRPC3, PDE4D, CHRNA4, PBOV1, MPV17, IGF1R, PTPRG, EMP3, FOXD2, NTN3, MUC4, USH2A, FGF8, NBN,
TXNDC15, TGFBI, LTBR, NYNRIN, UTP20, TMEM140, GBX2, XPO4, GRIK4, SLC25A42, MRPL12, HTR1D, AMACR, NME3, TYMP, EPS8L1

Decreased expression (199):
MSRA, LGMN, ZER1, ELAVL4, HAO2, AK4, CADPS2, RAB33A, C14orf132, DENND2D, ADGRA3, RALYL, WHR1, PADI2, USP2, AKTIP, GPBP1L1, CEACAM1, EFCAB14, BAHD1, MAPT, SEC62, GLS2, FOLR2, PTPRO,
RPS15, BSN, TEX2, SLC17A7, SCAMP1, MS4A3, SKAP2, LRIF1, CAMK2G, HIBCH, DGKG, ZNF529, A2M, PEG3, MPO, COX6C, NASP, STX7, SLC6A16, SERPINB10, MRPL18, CWC25, GMNN, LAIR1, RCOR1,
MAP2K1, FEM1B, BEX1, DPP6, RIMS3, MKNK1, NOS1AP, RAB2A, CLN8, TDP2, ANKRD46, SELENOP, ITM2A, RGL1, C2CD2L, CMTM6, ZFP36, MGST3, FGF9, ALAS1, WDR45B, SQOR, PAK6, PTK2B, TNS1,
RNF122, DEFA4, PRTN3, CRKL, ALB, SIGLEC1, AHCYL1, PPP1R10, PLPPR1, PSMD6, RFPL3, HSPA4L, NOL4, LEFTY1, CYLC1, PRPF38B, CGRRF1, PLSCR4, STAT3, MCM2, TCP1, SLC35A1, VSNL1, USO1, CFL1,
PLCL2, FUBP1, DERL1, SMAD5, SLBP, CPM, FLRT1, COX4I1, BTN2A1, SCUBE3, MLXIP, ARHGAP44, PGLYRP1, DNAJB4, ZNF671, ATP6V1B2, BPI, TYW2, TACC1, PID1, ENPP2, SDHB, CEACAM8, ZNF107, AHSA1,
RPAP2, DHDDS, MYO9A, WASHC5, KDM7A, HPCAL4, KHK, BCHE, MS4A4A, SLC8A2, VPS4B, PLD1, CDK12, GGH, ZNF75D, DCAF7, MAGEH1, TMEM151B, ARID5A, RPL39, LONP2, VAV3, PIK3R3, UMOD, PRSS16,
CTSG, PNPLA2, MMP8, DENND4C, PIP4K2C, YWHAB, STMN4, NKRF, TPMT, EIF4A3, SYPL1, RBBP5, MMUT, DBT, ZFPM2, TSPYL2, ZNF778, CTR9, ELANE, SHTN1, RNASEL, HSPA4, SS18L1, RPS23, ADAT1,
LEMD3, GOLGA8H, CPT1A, NAIP, CXCL12, CACYBP, RPL30, ATAT1, RPS26, SERINC1, BTN2A2, INE1, GSTM4, GABBR1, CLEC4M, RPS13, UFD1, DEPTOR, RRAGA, HSP90AA1, OLFM1, UGT2B17, SLA, CDC37L1

Gene set: BRD-K87669982
